CPC009 A549 6H-BRD-K00313977-10.0
Homo sapiens, Enrichr library LINCS L1000 Chem Pert

Set type: genes differentially expressed after treatment with a drug or compound
Resource: https://clue.io/

Up-regulated or higher (105):
TAF6, FAM182B, SYNRG, ZNF821, IFNA14, ATP6V0A2, FOSL2, DNAJC6, ITGB4, HUNK, JPT2, WASHC3, RREB1, ZNF329, KCNA5, TANC2, PLCB3, COPS7B, NPR2, SLC26A1, IGSF9B, TBC1D9B, BTF3P11, CACTIN, C2orf68,
CDC14A, BTD, KRT84, RAB3GAP2, BUB1, CAPN10, DDX28, NPAS2, GM2A, SHTN1, DDIT4, CLCNKB, IL12A, ITGA2, TUBB6, PPM1G, PPP2R5D, CCL17, COL2A1, NOX1, HUS1, DNAH3, ARG2, KRT10, CAPRIN1,
HBB, APOE, NTRK2, COX7C, CCKBR, TCF12, CENPE, BCL6, MBD3, CLCN4, ZNF407, ZBTB24, CD4, PIGF, KCNMA1, RRAGA, TGFB1, PTGDR, ANXA11, REX1BD, HDAC6, KRT5, POU4F2, ITIH4, ETV2,
NRF1, LAMB4, ITPR1, DIPK2B, OPRM1, IFT81, TAF4, FTSJ1, TNFAIP8, PAGR1, CBFA2T2, C2orf72, ITCH, ARHGAP33, CD80, PLAAT2, ATP2B1, DDB2, CCDC30, IFNGR1, KIF17, AURKA, LAMP2, TALDO1, PDPK1,
TMT1A, ZNF83, CA4, LSM14A, TBC1D1

Down-regulated or lower (70):
FBXO11, NRAS, ZZEF1, PKLR, IPO7, RFX1, COG7, CENPC, SIKE1, ATP5MJ, APOC1, PLXNA1, PTK2B, PLK1, PTMA, SLC3A2, B3GALT1, ATXN7L1, ADH5, KBTBD11, HSPH1, GCAT, CIZ1, LRP10, IPO13,
HFE, APBB2, SMNDC1, DICER1, SCAND1, CASP3, CENPS, AKAP13, ZNF586, RAI14, PPP1R14B, EML3, ABHD2, AKR1C1, CRYBB1, ALDH18A1, HLA-DPA1, AMH, RFPL2, CETN3, PROS1, ASMT, DMWD, CD7, SOX11,
RGS5, RPL18, DKC1, FAM135A, SHLD2, C5, XBP1, WDR83OS, ABCA6, AURKA, SSTR3, ZSCAN12, CENPM, EDA2R, CLEC16A, NUSAP1, IGHM, WNT7A, KIF14, MELK
